Gene list: G6PD
Species: Homo sapiens
Database: Harmonizome dataset CM4AI KOLF21J CRISPRi Gene Perturbation Atlas
Description: glucose-6-phosphate dehydrogenase. This gene encodes glucose-6-phosphate dehydrogenase. This protein is a cytosolic enzyme encoded by a housekeeping X-linked gene whose main function is to produce NADPH, a key electron donor in the defense against oxidizing agents and in reductive biosynthetic reactions. G6PD is remarkable for its genetic diversity. Many variants of G6PD, mostly produced from missense mutations, have been described with wide ranging levels of enzyme activity and associated clinical symptoms. G6PD deficiency may cause neonatal jaundice, acute hemolysis, or severe chronic non-spherocytic hemolytic anemia. Two transcript variants encoding different isoforms have been found for this gene. [provided by RefSeq, Jul 2008] (NCBI Entrez Gene Database, 2539)
Set type: gene perturbation
Association: gene-gene perturbation associations by differential expression of gene A following perturbation of gene B
Measurement: gene expression by RNA-seq

Increased expression (238):
OR2A7, PDIA2, ZNF662, TM4SF5, HES3, SERPINE3, RIMBP2, NOD2, MYBPC1, DUSP10, SKOR2, AKR1C4, IL22RA1, CELF3, HHEX, NTRK2, ABCC9, CFAP74, LURAP1L, CSRP3, ZCCHC4, RXFP3, SERPINA11, ENTHD1, OR2AG1,
CCL5, LRRC55, BHLHE40, GMFG, KCNIP3, SLC28A3, CHL1, ZNF341, NPIPA8, GPR101, CRYGA, ATG4A, NRROS, FAM221B, SLC39A5, LILRB3, LRG1, TUBB1, SCNN1G, SLC30A2, SSTR3, TAL2, MYOM2, SPINT3, TRIM72,
THSD1, LOC124900192, VSIR, SPATS1, C3AR1, UNC93A, CLDN16, HTRA4, SPEM1, ASB11, FMOD, CNIH3, ODAD1, LOC112694756, PLAAT4, FAM90A24, ADAMTSL4-AS2, LIPT2-AS1, CIMAP1B, MDFIC2, CBY2, ATP5MGL, CABCOCO1, TBXT, LORICRIN,
PDF, PROX2, PAPOLB, APOBEC1, DMBX1, CACNA1S, LRIT3, MSX1, C10orf67, ANXA13, PTGDR2, C1orf87, PRB4, SPDYC, PRR4, CCR3, ASB4, FCMR, VSIG8, HTR3C, OSTN, TUBA4B, ABCB11, GPR83, SAMD15,
ABHD15, EFHB, GP1BB, SERINC4, TAF7L, COX6A2, CGB2, CAGE1, CCDC179, TEX19, ZCCHC18, PDZRN4, TDRD15, CALHM1, PLA2G2C, PCDHGB5, A3GALT2, RSAD2, MR1, CDC20B, FATE1, RESP18, TIGD3, SLC7A9, ASTL,
IL9R, ARL13A, KCNA5, HLA-DMB, CPN2, LIF, STRC, MB, LY6G6C, BCL2A1, CHST5, OPTC, SERPINB7, GPR150, TSR1, MORN5, PRSS38, GPR62, TMEM247, CSF1R, C1orf105, EFCAB12, MSMP, OR56A4, P2RX7,
LRRC74A, ZC3H11B, OR11G2, SLITRK1, ANXA9, ASCL5, ASCL2, GPR179, LRRC38, GCSAML, CALD1, ADRA1B, FRMPD1, PRG2, EPX, PITX3, ACSM5, ITLN2, STAP1, ANKRD13C, CARD9, PLGLB2, SPDEF, CLDN9, PRDM11,
WWP2, ABCA2, TRHR, ITPR2, PAK1, MRPL14, DYRK3, LANCL1, RGS2, SLCO3A1, AP5S1, NOTCH2, PAIP2, STON1, FRMD6, TMEM161B, OR10A2, TCP11, MYNN, DNMT3A, CXCR5, FER1L6, ANXA2, AMZ2, LYPLA2,
PEX10, SVOPL, LRMDA, CKM, GPATCH2, FSTL4, PLD6, SNRNP200, EEF1D, GOLGA8A, FPGS, CWF19L2, ADAMTS15, MAD2L1BP, SNX18, EML4, DMXL2, MTERF2, ECPAS, PDE4A, ZNF30, NAA35, MAP3K21, MAPKAPK2, MAP1S,
PBXIP1, HDAC7, TJAP1, UBE2C, MTBP, RBBP9, OSMR, MOGAT1, ZNF574, NAT9, C22orf23, COPB1, HACL2

Decreased expression (115):
- DUSP9 (dual specificity phosphatase 9)
- SLC9C2 (solute carrier family 9 member C2 (putative))
- SH3RF3 (SH3 domain containing ring finger 3)
- IL2RB (interleukin 2 receptor subunit beta)
- IL18R1 (interleukin 18 receptor 1)
- IRX3 (iroquois homeobox 3)
- NLRP2 (NLR family pyrin domain containing 2)
- VWC2L (von Willebrand factor C domain containing 2 like)
- ANGPTL4 (angiopoietin like 4)
- LCP1 (lymphocyte cytosolic protein 1)
- CD300A (CD300a molecule)
- BOLL (boule RNA binding protein)
- CNBD1 (cyclic nucleotide binding domain containing 1)
- STAB1 (stabilin 1)
- RCSD1 (RCSD domain containing 1)
- CORT (cortistatin)
- STX19 (syntaxin 19)
- SLC2A2 (solute carrier family 2 member 2)
- ACTL6B (actin like 6B)
- ZFP3 (ZFP3 zinc finger protein)
- CCDC127 (coiled-coil domain containing 127)
- NXPE1 (neurexophilin and PC-esterase domain family member 1)
- ATP13A4 (ATPase 13A4)
- LOC124904542 (uncharacterized LOC124904542)
- GJA5 (gap junction protein alpha 5)
- COLEC10 (collectin subfamily member 10)
- PI15 (peptidase inhibitor 15)
- NOXO1 (NADPH oxidase organizer 1)
- HES4 (hes family bHLH transcription factor 4)
- GP1BA (glycoprotein Ib platelet subunit alpha)
- TIGD2 (tigger transposable element derived 2)
- IL11 (interleukin 11)
- DDTL (D-dopachrome tautomerase like)
- LRRC19 (leucine rich repeat containing 19)
- HOGA1 (4-hydroxy-2-oxoglutarate aldolase 1)
- AVIL (advillin)
- OTUB2 (OTU deubiquitinase, ubiquitin aldehyde binding 2)
- MSR1 (macrophage scavenger receptor 1)
- C8G (complement C8 gamma chain)
- NT5DC4 (5'-nucleotidase domain containing 4)
- BHLHA15 (basic helix-loop-helix family member a15)
- CNRIP1 (cannabinoid receptor interacting protein 1)
- TEX14 (testis expressed 14, intercellular bridge forming factor)
- KCTD11 (potassium channel tetramerization domain containing 11)
- AIFM3 (AIF family member 3)
- ACBD4 (acyl-CoA binding domain containing 4)
- C7orf25 (chromosome 7 open reading frame 25)
- P3H3 (prolyl 3-hydroxylase 3)
- AKAP11 (A-kinase anchoring protein 11)
- SCML1 (Scm polycomb group protein like 1)
- PIK3CB (phosphatidylinositol-4,5-bisphosphate 3-kinase catalytic subunit beta)
- RAP1A (RAP1A, member of RAS oncogene family)
- TNIK (TRAF2 and NCK interacting kinase)
- ATP2B2 (ATPase plasma membrane Ca2+ transporting 2)
- MTNR1A (melatonin receptor 1A)
- SPATC1 (spermatogenesis and centriole associated 1)
- PHAX (phosphorylated adaptor for RNA export)
- CHD3 (chromodomain helicase DNA binding protein 3)
- SMO (smoothened, frizzled class receptor)
- FDXACB1 (ferredoxin-fold anticodon binding domain containing 1)
- NUP42 (nucleoporin 42)
- CERS5 (ceramide synthase 5)
- SUCLG1 (succinate-CoA ligase GDP/ADP-forming subunit alpha)
- F2R (coagulation factor II thrombin receptor)
- TMA16 (translation machinery associated 16 homolog)
- MIS18BP1 (MIS18 binding protein 1)
- ZNF202 (zinc finger protein 202)
- OCA2 (OCA2 melanosomal transmembrane protein)
- RFX8 (regulatory factor X8)
- CITED2 (Cbp/p300 interacting transactivator with ED-rich tail 2)
- ZNF418 (zinc finger protein 418)
- EFEMP2 (EGF-like fibulin extracellular matrix protein 2)
- EML1 (EMAP like 1)
- HBS1L (HBS1 like translational GTPase)
- ARMCX4 (armadillo repeat containing X-linked 4)
- LIN54 (lin-54 DREAM MuvB core complex component)
- KIAA1671 (KIAA1671)
- SRP54 (signal recognition particle 54)
- TMEM209 (transmembrane protein 209)
- POLD4 (DNA polymerase delta 4, accessory subunit)
- CMTM7 (CKLF like MARVEL transmembrane domain containing 7)
- FEN1 (flap structure-specific endonuclease 1)
- FUT2 (fucosyltransferase 2 (H blood group))
- ATG2B (autophagy related 2B)
- SLC49A3 (solute carrier family 49 member 3)
- ABTB1 (ankyrin repeat and BTB domain containing 1)
- MEIS2 (Meis homeobox 2)
- SPDYA (speedy/RINGO cell cycle regulator family member A)
- PINX1 (PIN2 (TERF1) interacting telomerase inhibitor 1)
- RBM15B (RNA binding motif protein 15B)
- SLTM (SAFB like transcription modulator)
- AAK1 (AP2 associated kinase 1)
- RPP14 (ribonuclease P/MRP subunit p14)
- CLSTN1 (calsyntenin 1)
- TSEN2 (tRNA splicing endonuclease subunit 2)
- SDC2 (syndecan 2)
- SH3BGRL2 (SH3 domain binding glutamate rich protein like 2)
- PANK2 (pantothenate kinase 2)
- WNT9A (Wnt family member 9A)
- CYP27A1 (cytochrome P450 family 27 subfamily A member 1)
- NDUFAF3 (NADH:ubiquinone oxidoreductase complex assembly factor 3)
- CMTM1 (CKLF like MARVEL transmembrane domain containing 1)
- PDE2A (phosphodiesterase 2A)
- SCRN3 (secernin 3)
- IL18BP (interleukin 18 binding protein)
- ISYNA1 (inositol-3-phosphate synthase 1)
- XPO5 (exportin 5)
- CCNH (cyclin H)
- CDO1 (cysteine dioxygenase type 1)
- ANKEF1 (ankyrin repeat and EF-hand domain containing 1)
- MAP2K1 (mitogen-activated protein kinase kinase 1)
- SLC16A5 (solute carrier family 16 member 5)
- SPAG5 (sperm associated antigen 5)
- PSMA2 (proteasome 20S subunit alpha 2)
- PROM1 (prominin 1)
